Organism: Homo sapiens
Source: Enrichr library Gene Perturbations from GEO
Set type: genes differentially expressed after knockdown, knockout, mutation or overexpression of the named gene
Resource: http://www.ncbi.nlm.nih.gov/geo/

Up-regulated or higher (423):
BCAM, AIF1L, IVL, NPNT, CLDN1, ZNF432, DHRS9, ZNF600, ANXA9, AADACL2, PPL, DNASE1L3, TMEM45B, NCF2, ID3, NECTIN4, GPX2, IL36G, BICDL2, SYNE4, CALB2, TMEM79, HMCN1, GLIPR2, ECM1,
GPRC5A, LINC00911, CLCA4, HAL, ALOX15B, LY75, DMKN, CARD18, BTBD16, CYP24A1, CYP1B1, SH3PXD2A-AS1, GLTP, ZNF320, C5orf46, TST, ELOVL7, VGLL3, PRSS3P2, AKR1B10, GBA1LP, MEIS3P1, LOC100507376, FLG2, KRT80,
DTX4, FADS3, ALDH1A3, TMPRSS4, CALML5, CERS3, GBP6, LOC100507644, ELOVL4, TMEM184A, ATP6V1C2, PLAAT4, TGM1, SERPINB3, LY6D, IGFBP2, SPRR2G, CXXC5, SLC27A2, PHYHIP, SLC5A1, LOC100130476, TCTA, KRT23, PPP2R2C,
RRAD, PLEKHA7, MMP9, RHOV, MAP7D2, HSD17B2, ID1, LOC100507025, AVPI1, EGR3, VSIG10L, LOC100507077, DEFB103B, LOC100130987, ANKRD22, THY1, LINC01213, SRPX2, SLPI, SERPINB2, S100A4, FABP7, MPZ, MXD1, PAQR5,
RAPGEFL1, SPRR4, PI3, GPX3, FAM43A, C3, LURAP1L, ZNF91, IL36RN, LOC100505497, NWD2, METRNL, ADAMTSL4, SCEL, CRISPLD2, KLK6, TRIM73, SPINK5, CAPNS2, OVOL1, MUC15, NRARP, ZDHHC11, ADAP1, NEFM,
TAC1, ULBP2, KRT24, KRT77, CLIC3, AKR1C3, ELMOD1, LCN2, GJB6, PRKXP1, SPRR1A, SAA2, LOC100506295, WFDC5, EPHA4, FOXC1, TTC39A, HSPB1, ALDH3B2, GRHL1, KBTBD8, MANSC1, SPON2, SLC44A3, CYP4F22,
TIMP3, SDCBP2, SPRR1B, CRYBG2, SLC22A23, ZNF662, HR, FLG, CYP4F3, HCAR3, DSC2, PTGS2, TIMCC, TCHH, PGLYRP4, PHACTR3, CRYAB, KANK4, EPHX3, KRT16, KRT4, MAFB, SOWAHC, NID2, KRT1,
CDH16, SACK1C, BPIFC, CDKN2B, MCTP1, HES5, SPINK6, FSIP1, ABCA12, IL33, KLK8, APOD, FABP4, UPK1B, SEPTIN6, RDH12, LOC100505730, DSC1, SLCO2A1, COXFA4L3, A2ML1, COX7A1, CCNYL1, HS6ST2, STEAP4,
ZNF667-AS1, SIPA1L2, NIPAL4, CAMK1D, NOTCH3, TRIM6, ALOX12B, GRHL3, MMP3, ADGRF4, ELL3, NCKAP5, SERPINB13, SULT2B1, THBS3, IL32, DEFB1, SLC6A14, H2AC8, THBD, SLC16A14, TPRG1, EML1, S100P, ADGRF1,
ARHGEF37, S100A7, IL20, ZNF185, APOL3, H2AC6, IL1R2, LOC100286909, TGFBI, ABLIM1, SLC28A3, ADIRF, LOC101929224, DLEU2, NEFL, LINC00520, NPDC1, CDR2L, SLC39A2, LOC728485, PTGS1, SAMD9, JMJD7-PLA2G4B, COL5A1, HYAL1,
MMP1, SCNN1B, LOC100507248, PROS1, GDA, SHISAL1, CXCL14, MMP10, GUCY1B1, LOC100507372, PRR9, CCNA1, IGFL1, GAL, KLK7, NTN4, ARSI, OLFML2A, DGAT2, MYRFL, TTC9, AQP9, IGFL2, LCE2B, IL1B,
SLC2A1, BSPRY, FAP, QPCT, TMEM45A, CEACAM6, MYO5B, ABCG1, CEMIP, CXCL16, CNFN, RHCG, TLCD2, SERPINB1, PRSS1, HOMER2, CSTA, KLK5, RAET1E, CRABP2, LINC01094, PRSS27, ZNF571, ADAM1A, GUCY1A1,
SERPINB4, HSD11B2, ZNF750, FOXN1, DUOXA1, LOC100506870, HSPB8, SERPINB9, PHEX, KLK11, NEBL, IL24, NOD2, TMTC1, S100A8, IL38, ASS1, WFDC12, SLC23A1, COL1A1, GGT6, PTGES, P3H4, TNFSF10, GJB2,
BNIPL, RAB25, SNHG9, SORCS2, H19, SPRR2B, SGPP2, CCDST, VSIR, TCN1, LCE3D, POMT1, IGFBP6, SCRG1, CEBPA, GPR15LG, S100A9, ASPRV1, ERP27, CRTAM, RUNDC3A, PRRG4, ATP12A, HOPX, TMEM125,
LOC100506922, VHRT, DSG1, RASSF10, MYL5, MAL2, KRT75, FABP5, ADAP2, LORICRIN, LYPD3, CLDN7, CSTB, GUSBP5, GDPD3, CLCA2, PKIB, KRTDAP, CDSN, P2RY2, PIK3C2B, LOC100507455, SAMD9L, KLK12, RGS17,
CCL20, PLA2G4A, BLNK, KLK10, KCNK7, PLA2G3, CYSRT1, EVPL, RGS2, SPRR3, CST6, HSPA4L, SMIM5, PP14571, CD24, CWH43, DIRAS3, TMPRSS11E, NMU, PGBD5, ABLIM3, ANKRD35, IL13RA2, CES2, MMP28,
FXYD3, ACKR4, RPL23AP82, MATN2, TP53I3, LGALS7B, CRCT1, TIGD1, KRT6B, EPB41L3, CREG1, MLLT11, S100A12, IRX3, SBSN, MUCL1, LY6G6C, LY6G5B, DEFB4A, KRT13, LOC100509635, BBOX1, GABRE

Down-regulated or lower (177):
GPX7, SRPX, NFE2L2, CAVIN1, GDI2, CCN1, OSTC, CDKAL1, CCN2, ALMS1-IT1, AXL, LARS2, MVD, PEX2, ETV4, ZNF280B, ARHGAP18, ARF4, TBC1D8, HS3ST2, ZBTB6, TSPAN4, DUSP5, TMEM158, AS3MT,
BAP1, COL22A1, XRN2, RNASE4, FAM90A1, PLAC8, MAGI2-AS3, MAD1L1, NTM, MAD2L1, ARPC1A, ESM1, LOC100509621, TMEM135, EPHX4, STMN3, CEP192, TNFRSF6B, PDE1C, RBM24, MED18, PNMA8A, FOSL1, ZBTB41, ARHGEF28,
INSIG1, UBE2M, MORF4, FRMD5, NUS1P3, TMEM230, KIF18A, MICAL2, MYEF2, FLII, PSMC3, PLPP2, HMG20A, VEGFC, BIN1, SMIM10L2B, AP1S1, G0S2, GUCD1, LRRC34, PRTFDC1, IGF2BP3, ILF3-DT, ADO, ADIPOR1,
TOMM22, ARHGAP21, CTDSP2, NNT, PLAU, BBX, CABLES2, SGPP1, CTHRC1, ACLY, NBPF11, SELENON, PON3, LCP1, GEM, EVA1A, FN1, IDH2, PRKAG1, PTER, TMEM98, CXCL3, AADAT, GET1, CCDC8,
MIR31HG, BMP4, HIBADH, SULF2, FAXC, LOC284336, CCNDBP1, EMP3, DSG2, ACTBP9, ANO4, LOC730102, SMOC1, USP9Y, SETP4, P2RX4, MAD2L2, ADAMTS1, POLR2E, FZD10, THOC6, MAP3K7, ARRDC4, COL17A1, CLDN11,
DNAJC8, ARHGAP12, BEX4, NRK, ANXA6, ITM2A, SOCS2, AMZ2P1, THAP9-AS1, APPL2, TMEM200A, SOX11, CDK2AP2, SIMC1, HSP90AB1, GBE1, ENTPD6, BTBD2, RHOA, IQGAP1, ACTA2, VIM, RAB3B, DGKA, FCRLB,
C8orf88, POSTN, ANLN, MARCHF4, BST1, NOG, PLD5, CHRNB1, MAP3K7CL, ARMCX2, ECHDC3, ENOX1, RPL39L, HCFC1R1, CFL2, ELK3, DNASE2, DNAAF5, PDIA4, LAPTM4B, METTL27, TXNIP, S1PR1, TRAPPC1, OSGEPL1,
ITGA2, CD99

Gene list: ANCR KD human GSE34528 sample 2610
Study: GSE34528
